Organism: Mus musculus
Source: Enrichr library HDSigDB Mouse 2021
Set type: gene signatures collected for Huntington's disease research
Resource: https://www.hdinhd.org/

Genes (1773):
Ilf3 Sirpa Rcor3 Dhx37 Irf1 Ak3 Pdp1 Olr1 Alg11 Slbp Slc25a23 Banf1 Nlgn2 Epm2aip1 Galk2 Chmp5 Dop1b Aldoc Amot Rps6ka1 Adgrl1 Plk4 Psmb5 Ypel1 Kmo
P3h3 Atp2a3 Tecr Plcg2 Hpse Kcnk13 F12 Rdh13 Polr1c Mrs2 Adm2 Acta2 Marco Bcl6 Radx Rnft2 Nipal3 Cers2 Alg14 Tmem140 Pard6a Wdr27 Tlcd3b Nfkbib Pdia6
Tuba1b Smc2 Med8 Psma1 Ralb Prr14 Csad Pum3 Traf1 Cfap410 Mmrn1 Elovl1 Dgcr6 Igsf6 Cxcr6 Ppp4r4 Tm2d1 Tyk2 Tead2 Qpct Npas1 Nrde2 Dnajb12 Atp6v0a2 Rims3
Sparc Zdhhc11 Septin3 Snx20 Rem2 Slc6a6 Tut4 Dnaaf5 Caly Heatr3 Cdc50b Irak1 Stip1 Ralgps1 Acacb Arpin Fbxo28 Isyna1 Erlin2 Smagp Sec31b Kcnh3 Cdv3 Jkamp Mtrex
Man2a2 Bmerb1 Abhd12 Nt5m Podxl2 Gbp2b Evl Tmem144 Mri1 Rab10 Snrpf Mpzl2 Cgas Lcat Eml2 Zdhhc9 Atp23 Lrp8 Cdkn1c Adora3 Wrap73 Slc44a2 Asphd2 Chst12 Cdca7l
Zfand2b Cpeb4 Plxnc1 Rp2 Swap70 Sdhc Polr2d Prdx3 Cpt1b Card10 Hnrnpdl Ppp2cb Fbxo44 Dsc2 Calml4 Il24 B4galt3 Slk Fxyd5 Slc9a9 Trabd Mydgf Zp3 Irf6 Lzic
Mrto4 Gpr171 Atxn7l2 Fzd3 Klrk1 Crebbp Szt2 Ipo4 Parvb Napb Zbtb21 Actr8 Mrpl18 Irf3 Tbcd Rap1gap Nbn Psma4 Mrpl50 H2bc14 Siglecl2 Atf7ip2 Dnajc12 Shisa2 Pros1
Tspyl2 Wnt10b Cnpy3 Gtf2b Mpdu1 Uckl1 Nlrp12 Dixdc1 Ifit3 Arsb Prkab2 Hook2 Etnk1 Mamld1 Mras Fgf9 Gchfr Pi4k2b Tm7sf2 Tent2 Dcun1d5 Spink2 Bcorl1 Bcl9 Arpc3
Bicdl1 Fsd1 Tnfsf13 Chchd3 Bspry Gpd1l Cpt1c Fgd6 Aco2 Gpr34 Myo7a Acadvl Zmiz2 Ubqlnl Rogdi Tpcn2 Zdhhc24 Nupr1 Hcn3 Taf1d Mecp2 Tuft1 Akna Tpm2 Coq2
Dpp9 Rgs19 Lactb2 Tmem71 Mxra7 Rps23 Rnf24 Rbm3 Ccdc34 Rpl8 Rell2 Pnma2 Uhmk1 Syp Prcc Ipo13 Cubn Cd84 Il18rap Rgl2 Fads3 Spry1 Fgd3 Paxx Tmem74b
Mlkl Frmd4a Trak1 Asic3 Vcl Csnk1a1 Grin3b Atl3 Spcs2 Slc25a13 Accs Ireb2 Stx7 Gpatch4 Deptor Galr2 Pmel Hdac3 Ccdc136 Pmp22 Ppid Hapln4 Mapk6 Aqp3 Piezo1
Vps35 Rpe Rinl Slc33a1 Oas2 Ppp1r16b Fam241b Ptk2 Cyfip2 Ypel4 Cd7 Dgka Ppm1j Slc2a8 Adam9 Marcksl1 Mgst2 Sarm1 Fhod1 Secisbp2 Calm3 Cd200r3 Gnl1 Clip3 Sntb1
Hs3st2 Sec23b Mettl17 Pth2 Casd1 Btbd1 Tktl1 Mrpl24 Sytl3 Thoc6 Mier1 Acot7 Cd96 Egr1 Epc1 L1cam Cfap46 Col18a1 Exosc3 Mypop Ulk1 Ovgp1 Mfsd12 Kansl3 Fmnl2
Lgals9 Anapc13 Stard10 Mrpl35 Dnajc11 Kdelr2 Abhd8 Zbtb16 Il16 Plxna3 Sod2 Crtap Myo1g Txndc17 Clta Fxyd7 Pnpt1 Crocc Csnk1e Eng Nhlrc2 Atp6v0e2 Lrrc14 Pfkfb3 Piwil2
Fam91a1 Wdcp Gdpd5 Fbxo2 Colec12 Plxnb1 Ctnnal1 Mon1b Ak1 Hcfc1 Rab2a Gng8 Bricd5 Opa3 Mmp19 Sipa1l1 Apool Pdzd7 Dusp14 Mgp Pold4 Tmem169 Tubb3 Card6 Rpl37rt
Gtf2e1 Lsm1 Ezr Fan1 Eef1a2 Serpini1 Samd14 Rmdn1 Plcd1 Jakmip3 Rsbn1l Dapk2 Fermt3 Tuba1c Fuca2 Phf19 Tbc1d20 Kif5b Rap2a Mphosph6 Prrt1 Tut1 Nnt Echdc2 Fam171a1
Cnpy4 H2aj Ap3s1 Cnot12 Spon1 Rfx2 Rnh1 Rsrp1 Spryd4 Tbl1x Septin4 Mccc2 Apba3 Rad9a Tmub1 Nrgn Phldb1 Wdr6 Tmed10 Efhd1 Tnnc1 Lamtor4 Pigw Scarf2 Phactr1
Rwdd2a Ccdc14 Fbln5 Nktr Syngr3 Rbmxl1 Pomc L2hgdh Dnm1 Dhdh Mrc1 Fgfrl1 Stpg1 P3h1 Clec12a Kat8 Rexo5 Baiap2l2 Rpn1 Gar1 Kcnma1 Phc3 Hmgcl Dhrs11 Arl4a
Slc29a1 Itgb1bp2 Sp140 Cdk9 Brat1 Slco2b1 Ube2k Mtmr12 Acp6 Jchain Nck1 Pkn3 Akap8l Larp7-ps Myadm Gask1b Armcx2 Arl6ip1 Acrbp Dlk2 Prrt3 Grk5 Cntnap1 Camk2n1 Ccdc66
Itpkb Prr7 Trip10 Lrig1 Il6 Dpep3 Ndrg2 Rusf1 Wfs1 Hax1 Macroh2a1 Tmem87b Ablim1 Prxl2c Plpp3 Nrp1 Tjp3 Kcnj5 Hip1r Cldn15 Gstm2 Pcbd1 Epn2 Ang6 Cep95
Cast Syne4 Bcl11a Rabac1 Trim69 Trnp1 Cmklr1 Blzf1 Lair1 Tmem106c Epas1 Plaat3 Nr2f6 Smarcb1 Adap1 Eif2b3 Btbd2 Cbx7 Pdzd4 Plod3 Rgs12 Tmem145 Jsrp1 Dock9 Nup37
Fam43a Cbr3 Wdr12 Commd10 Fuom Pfkm Ddx60 H2bc21 Tasor Rpl13 Ctrc Dock1 Sec23ip Slc25a26 Med27 Rgs11 Gca Srrm2 Tmod4 Lypla1 Actn4 C1qc Ddx10 Tnpo1 Qdpr
Gal3st4 Lxn Npdc1 Slc16a11 Vbp1 Mrpl30 Eno3 Slc35f6 Slc38a7 Sema4f Cdc42ep4 Plod1 L3hypdh Cnep1r1 Sort1 Frmd6 Vps29 Mutyh Pask Cpne1 Trpt1 Lactb Zmynd10 Tor4a Nipsnap3b
Kank3 Susd3 Tmx2 Map4 Cyth4 Scnn1a Zfp2 Tafa1 Spag7 Erp27 Fam174a Ecrg4 Tmem268 Mmadhc Alg1 Myof Por Ctsl Elapor2 Dera Psrc1 Prxl2a Plekhb1 Comt Gcat
Abtb1 Bcat2 Smap1 Gnb4 Vipr1 Dmac1 Tmem175 Cfap70 Card19 Vps13d Nipsnap1 Sox8 Pam Slc49a4 Ift140 Atp6v0c Dtx3l Coro6 Slc35b1 Gprasp2 Tubb6 Cd5 Cxcr1 Ppp1r13l Slc1a3
Cd302 Cep68 Itk Kctd17 Syngr1 Exosc6 Tmcc2 Tmem59l Maged2 Myh10 Snrpd1 Rbm17 Six5 Rarres1 Map3k20 Alyreffm7 Plekha5 Steap3 Rbx1 Sgpl1 Dock3 F2rl1 Nr1h3 Cd2 Tnfrsf21
Bmp2k Cdrt4 Sucnr1 Tmem9 Ckb Pmch Fxyd1 Pgrmc1 Gls2 Farp2 Mrps21 Patj Rassf7 Polb Pgghg Itfg1 Nphp3 Rrp15 Wdr59 Lst1 Mamdc4 Lama5 Spib Dchs1 H2az1
Ier5 Asns Metrn Rtp4 Asb6 Fam193b Pnp Prpf3 Arl2 Cdh23 Cry2 Cpne8 Cep135 Itfg2 Nudt10 Cep152 Slc20a2 Nrtn Rhoc Cobll1 Ptov1 Col9a2 Mrpl43 Mllt11 Crip1
Bank1 Morc3 Wac Slc44a1 Topbp1 Smpdl3b Tlnrd1 Mast4 Fbxl16 Qtrt2 Eef1d Stag2 Susd1 Cfp Capn5 Ccr1 Pidd1 Kmt2b Dazap2 Pepd Hmox1 Atp6v1f Alg8 Lpcat4 Klrg1
Lep Tfrc Wnt10a Sh2d2a Golim4 Rimklb Tmed2 Khnyn Pggt1b Inpp4b Angptl6 Etf1 Ufc1 Utp18 Sit1 Ccnd2 Ppdpf Tcea3 Pnpla7 Creld1 Sgce Slc43a1 Adamts6 Zbtb48 Ephx2
Slc2a9 Fahd2a Pde12 Ndrg3 Gtf2ird1 Itm2c Mthfd2 Cmtr2 Acyp1 Atg7 Efna4 Scimp Sgsm2 Nup210 Os9 Myo18a Pomt1 Rtca Elovl4 Ipo7 Mrpl15 Man2b2 Slc26a6 Ccl3 Casz1
Rab3ip Abcb10 Mcemp1 Ccnyl1 Srfbp1 Sall2 Capn1 Gdi2 Strap Nlrp2 Slc39a11 Yif1b Rdh5 Snx22 Lmbr1l Sar1b Dhrs13 Nop16 Mst1 Alg10 Wdr33 Fbxl14 Klf12 Nrros Ltbp4
Tmem44 Ctdnep1 Lsm12 Nomo1 Mrpl12 Borcs6 Xpc Slc22a17 Paqr8 Myo5a Chmp2b Dyrk3 Ctbs Cdc7 Tcea2 Rab24 Bckdha Dnajc3 Reep5 Idh1 Adck1 Sh3glb1 Elane Ccnb1ip1 Cnfn
Lrrc1 Nsdhl Nr3c1 Gtf2f2 Adcy4 Mipep Eif2ak2 Col1a1 Rpl39l Psmd14 P4ha2 Spsb1 Gabbr1 Ap4b1 Col6a2 Tigar Kif1c Rab33a Rtl6 Pttg1 Phlpp2 Atp6v1e2 Sox12 Arhgap25 Mllt6
Odad3 Pcolce Dnhd1 Esf1 Ring1 Mical1 Tspan9 Vamp5 Icam5 Rab38 Epor Prc1 Prpf4b Pak1ip1 Slc29a3 Mctp1 Tgif1 Slc30a7 Fbxo32 Axin2 Plac8 Traf3ip3 Sulf2 Tent5c Cdcp1
Pole Map4k1 Decr2 Micos13 Cr2 Iqck Dok2 Ppp1r12c Tspan4 Slc29a2 Ppp1r13b Nampt Fut4 Mrps7 Csrnp2 Nsmce1 Adam15 Opn3 Trmu Rap2b Adamtsl5 Foxa3 Hamp2 Ybey Slc25a46
Vamp1 Rala Ttc39c Ap1g2 Skap1 Sh3bp4 Pold3 Sptlc1 Als2cl Prkaa1 Pfn2 Nrm Man2c1 Il23a Baalc Abce1 Gpat3 Fez1 Dnah1 Cplx1 Dok4 Eml3 Fam216a Commd8 Tnnt1
Pilrb2 Myl6b Pde9a Ndufa9 Ctnnb1 Cyp20a1 Gbe1 Clhc1 Dck Cbx2 Dnm1l Ap1b1 Kri1 Mtmr11 Cyp2r1 Akap17b Ndfip2 Upk1a Myo1e Pomgnt2 Gprasp3 Tmem192 Fgd2 Fos Arl3
Ifi35 Stmn3 Ptrhd1 St8sia1 Nln Id2 Unc45a Cpsf4 Thra Alg5 Itpa Tcirg1 Rhoq Bcl11b Cxcr2 Apol6 Scarb1 Flywch1 Gtf2ird2 Ccdc43 Mdm4 Fyco1 Snx4 Csnk1g2 Habp4
Dennd3 Noxa1 Pias3 Sgk3 Fam50b Clec7a Slc7a8 Dido1 Tnfsf4 Fbxo6 Itga4 Nsmf Ythdc1 Rnf144a Sbno1 Atf5 Nip7 Filip1l Bet1 Nkd2 Cacybp Tuba1a Pax8 Nt5c3b Cbx4
Itpr3 Hesx1 Dcun1d1 Tcfl5 Vamp7 Arid3b Osbpl10 Reck Katnal1 Mcoln1 Map3k12 Stag3 Cst6 Ly9 Plcg1 Vps9d1 Pstpip1 Ppp2r3c Plekhf1 Cetn2 Mad2l2 Urb2 Cdc42ep5 Spg7 Gls
Efemp2 Mpp1 Rnf19a Guf1 Mcm7 Dgat1 Relb Ddx24 Pkd2l1 Fech Jarid2 Icos Pcgf2 Cox7b Ctsk Abi1 Clybl Nectin3 Tubg2 Ccr9 Pla2g4b Resf1 Tbc1d10c Amt Son
Coprs Cmpk2 AW551984 Ago3 Abca7 Armcx1 Gzma Ufm1 Pced1a Sytl2 Rrp12 Itga2b Cnih1 Tubb4b Def8 Csf3r Trpv2 Smc1a Lzts1 Dhx15 Alg13 Klhdc1 Ptch1 Pwwp3a Emd
Icam2 Strada Atp6v1h Ttc21a Slc25a20 Ubac2 Maged1 Birc3 Lrrc28 Arhgef10l Lilra5 Lrrc20 Tmem158 Ppfia3 Sh3bgrl2 Kcnd1 Rab1a Arhgap33 Bccip Ecd Myd88 Ndc80 Ric3 Dbn1 Parpbp
Calm2 Slc18b1 Gtf3c6 Lap3 Pbp2 Zfyve16 Lrfn4 Ccl2 Yaf2 Morc4 Hoxb7 Rtn2 Garre1 Timm21 Idh2 Dip2b Tor3a Popdc2 Arhgap32 N4bp2l2 Hddc3 Rab28 Bloc1s6 Psmg1 Dcxr
Sppl2a Snai3 Gpx3 Ybx1 Snx8 Nlrc4 Chd9 Adrb2 Gak Macrod1 Naa10 Txndc15 Pcnx2 Zfp82 Cdk5rap3 Nme3 Telo2 Otub2 Bloc1s5 Prkch Tmem45b Dnajb2 Hsph1 Mpz Capn11
Cldn7 Fxyd2 Ankzf1 Gsto2 Speg Timm22 Mrpl32 Mfge8 Baiap3 Tm6sf1 Tnk2 Bpnt2 Blnk Nans Hdhd3 Actr2 Wnt1 Lypd3 Ubfd1 Tagln2 Armcx4 Fez2 Plekhg4 Pigx Cxadr
Myo1a Ncbp2 Lin7b Sh2d3c Ttc27 Slc38a6 Crygs Rdh16 Pan2 Zscan18 Mob1b Pccb Dyrk1b Cdk6 Ruvbl2 Adck5 Itgb7 Mgll Hecw2 Tmem50b Plek2 Hebp1 Ly96 Ctla4 Cmtm8
Gse1 Spsb2 Aldh6a1 Map4k2 Foxd1 Pofut2 Sh2b3 Sub1 Xylt2 Cd3e Vwf Atg16l2 Mrps35 Naga Apoc1 Plekhf2 Ffar2 Cd163 C1rl Rcn1 Bmyc Tpst1 Cnn2 Ap3m2 H3c13
Pomp Dhrs4 Prkag2 Stat4 Fam181b Asprv1 Rrs1 Mpzl1 Hsp90aa1 Lsp1 C1qbp Mtap Nmi Atp2a2 Spsb3 Nde1 Pdxdc1 Srpk2 Mesp1 Snap23 Foxp4 Sucla2 Nt5dc2 H2bc12 Ptp4a3
Nipsnap2 Hspa2 Ddt Pgap2 Tceal9 Etfa Rb1 Fam234a Tubb4a Klhl22 Sapcd2 Samtor Uvrag Klhl3 Ssbp3 Alpl Tshz2 Rbm18 Ier5l Riox1 Pfkp Ankdd1a Robo3 Clec5a Adprh
Krt18 Fam3a Ccdc106 Parvg Hsf4 Fhl1 Golga7b Aig1 Zmynd11 Dmac2l Armc10 Gfi1 Coq10a Wdr54 Cct6a Cep85 Rbm28 Coq3 Dock7 Mapk8ip3 Pafah1b3 Kat6a Atl1 Il18r1 Bri3
Vamp3 Adgra2 Erich1 Mlec Gna11 Hnrnpa3 Atp2c1 Cul5 Ak2 Atp1b3 Snrnp200 Tsen54 Ptpa Rassf4 Ctif Arap3 Adarb1 Kmt5c Rbp7 Hyou1 H2bc6 Rad51ap1 Mib2 Abca3 Ndufb5
Neil1 Rapgef3 Slc25a40 Elapor1 M6pr Spast Adamts4 Btk Dipk2a Dok3 Gnrh1 Fkbp1a Ccr7 Myh3 Lpin1 Cxcl12 Acox1 Zeb2 Calr Tspan3 Rasal1 Asap3 Rita1 Trib3 Hagh
Flt4 Ptpn7 Odc1 Lgals6 Foxd2 Mex3b Tmem141 Mcm5 Dhrsx Dnajb11 Mbd6 Caprin2 Asah1 Gpc2 Eaf2 Nrp2 Lrch4 Dtx3 Nog Kctd21 Col6a1 Coq7 Ablim2 Pudp Rfc2
Maoa Ccdc32 Vps35l Lztr1 Sidt2 Stab1 Prkcq Lancl2 Foxo4 Cox19 Ahrr Zap70 Syt11 Gnaq Bnipl Izumo4 Mpp2 Dgkd Dnaja4 Fdxr Rasgef1a Coa4 Rasgrp3 Icam4 Gfod2
Rnase4 Taf5l Bsdc1 Cnn3 Cldn12 Myom2 Gosr2 Trim46 Bet1l Zbtb3 Nabp1 Ube2l3 Ap3b1 Mrgbp Ankrd6 Ell2 Mtm1 Acot10 Gpn1 Serpine2 Vps26a Zfp90 Stk3 Plekhb2 Kifc2
Nos3 Ahdc1 Setdb2 Fbn2 Canx Nras Capn12 Plekhh2 Mapre3 Itga5 Tmem243 Smad3 Llgl1 Cenpp Muc20 Rit1 Alpk2 Kiss1r Pmfbp1 Slc2a3 Havcr2 Me2 Spef2 Slc1a5 Ptgds
Btn2a2 Cel Extl2 Ttc13 Ppp2r5d Nfe2 Rnf135 Sqstm1 Sp100 Apoa1 Ifih1 Jag2 Fance Tmem26 Plxdc1 Lacc1 Nme4 Adi1 Smpdl3a Laptm4b Ntng2 Zmynd19 Capn3 Mad2l1 Anxa2
Cyb5r4 Mfsd1 Gata3 Foxc1 A4galt Xpnpep2 Gtf2f1 Gart Bid Mcm4 Adhfe1 Ppp1r35 Samhd1 Muc1 Ddit4 Myom1 Gemin6 Tex14 F5 Col6a3 Slc35c1 Fcho1 Mapk3 Vasp Faah
Sipa1l2 Ica1 Top3b Cenpe Daglb Nmrk1 Tpm4 Prdm8 Armc6 Dld Uqcrc2 Dpp3 Ephb6 Clk1 Napa Man2b1 Lrrc56 Krt2 Col7a1 Pde5a Eif4g3 Tmed7 Slc25a24 Sirt4 Tspan7
Tmem126a Slc15a3 Enc1 Slc25a34 Ssh3 Cdkn2c Prrt2 Trpc1 Zgpat Insig1 Rpf2 Baiap2l1 Hif1a Rbmx Yjefn3 Rps6ka4 Ankrd55 Cacna1f Slc36a1 Dennd2c Frmd3 Scmh1 Ccnd1 Flvcr2 Pgap3
Spats2l Ormdl1 Cldnd2 Rnf157 Wtap Tango2 Ntn5 Mvd Sting1 Ttc3 Lzts3 Cd6 Cmtm4 Snrpn Gtf2h3 Ano8 Ctc1 Rab5c Smarcd3 Ebna1bp2 Hpcal4 Map3k6 Slc41a3 Atf6 Fgf11
Pou2f1 Dhrs1 Jaml Dusp1 Hint3 Card9 Nsun5 Rps6ka5 Trim7 Itpr2 Apobr Prss16 B4gat1 Otud5 Rps21 Xpo1 Ap5s1 Uggt1 Tm4sf19 Gpr18 Susd4 Cct3 Gfm1 Syncrip Adcy7
Eno2 Colq Slc25a37 Mapk1 Clasp2 Lrg1 Pcsk5 Stard5 Gpr137b Il3ra Heyl Pgd B4galt4 Trib2 P2rx1 Zdhhc19 Mdc1 Epb41l5 Nckap1 Cxcl3 H2bc15 Ahsa1 Taf1c Icam1 Mettl1
Pbdc1 Reep6 Gdpd3 Pes1 Srrt Gimap8 Dysf Txlnb Fam184a Taf1b Cenpv Snrpc Glul Tnfrsf17 Zfx Mrpl55 Pou4f1 Mgat4a Krt73 P3h4 Mt3 E4f1 Rnft1 Tsc22d2 Stx1a
Myo1d Mrpl54 Serpinb8 Gpr84 Spire1 Selenom Kir3dl1 Afg1l Iqgap3 Cntnap2 Gamt Mturn Pdpk1 Rhbdd2 Hcfc1r1 Naaa Prg2 Mdfic Ypel3 Pcsk1n Zhx3 Crlf3 Nrbp2 Atp2b4 Thrap3
Phf13 Osbpl1a Sh2d1a Ces4a Ltc4s Usf2 Crat Epha1 Ndc1 Hemk1 Fyn Slc33a2 Hdgf Ints2 Poglut3 Cavin1 Flot1 Dpm3 Vti1b Nmb Sh3rf1 Them6 Tkfc Mrpl9 Pus7
Blvrb Rnf216 Efna1 Fah Sdcbp Septin6 Sgk1 Hsd17b6 C1qtnf6 Rab11fip5 Rab3il1 Snrnp70 Tef Slc30a1 Ocel1 L3mbtl3 Fbxl15 Slc39a9 Pdhx Rhno1 Pgls Phkb Fndc11 Zfp14 Ppil3
Ctsz Plekhg2 Colgalt1 Fam117b Cep70 Rundc1 Mrps28 Wbp1 Cgn Bex3 Ppm1n Crip2 Itga3 Krt72 Trim37 Nckipsd Cdc37 Dlat Cd70 Hacd2 Akap7 Rras Prkcz Rbm33 Zbtb5
Dll1 Defa31 Dis3l Drap1 Sv2a Pir Htra1 Pmf1 Nosip Lig1 Tmem14a Gspt2 Hnmt Smdt1 Apbb3 Spcs3 Stambpl1 Amd1 Ctsf Fcsk Parp2 Ggct Pigk

Set: Genes Changed In HDACi 4B Treated Vs Untreated Friedreich Ataxia Carrier Blood Cells GSE30933
Study: GSE30933
